Gene set: idoxuridine
Species: Homo sapiens
Database: Harmonizome dataset LINCS L1000 CMAP Chemical Perturbation Consensus Signatures
Set type: small molecule perturbation
Association: gene-small molecule associations by differential expression of gene following small molecule perturbation
Measurement: gene expression by L1000 assay

Increased expression (1):
- DYNLT3 (dynein light chain Tctex-type 3)

Decreased expression (2):
E2F2, PLCB1
